CPC019 PC3 24H-BRD-K89451433-10.0
Homo sapiens, Enrichr library LINCS L1000 Chem Pert

Set type: genes differentially expressed after treatment with a drug or compound
Resource: https://clue.io/

Up-regulated or higher (44):
INO80B, RNPS1, NOS3, TCP11L1, FGFR4, HDAC6, GRK6, FGA, FRMPD1, SDHAF3, CTSE, ATP6V0A1, ABHD2, GTPBP8, AGRN, CCDC144A, PLS1, CRY2, NTRK1, PRR5, KIF18B, HLA-F-AS1, GNL3L, APOBEC3A, ATP6V0C,
IPO9, AURKA, ITSN1, NR0B1, CYP1A2, RTN3, SNHG20, DCAF6, DEFB1, PTPN12, CA4, SHC1, OSBPL7, SNCA, CLEC4A, ITM2B, HNRNPH3, AAGAB, ATF1

Down-regulated or lower (28):
COASY, CNOT4, TPD52L2, CADM4, SMC4, ITCH, DNASE1L1, CALY, ATP2B2, GGCX, BZW1, ANK2, DDX19A, FBN1, IGHM, UBE3B, PTPN22, ASGR1, CHRNA5, HSPG2, ARL4C, ATP6V0A2, TSPAN4, GUCY1A2, ADRB2,
GNAS, EED, PXDC1
